Organism: Homo sapiens
Source: Enrichr library Sciplex Drug Perturbation Signatures 2025
Set type: genes differentially expressed after treatment with a drug or compound
Resource: https://jaspar.elixir.no/

Up-regulated or higher (499):
AAK1, ABCF2, ACD, ACVR2B, ACYP2, ADAM17, ADAM9, ADGRB3, ADH5, AFF1, AGAP1, AGPAT5, ALDH1A2, ALDOC, AMBRA1, AMMECR1, ANAPC10, ANAPC16, ANAPC5, ANKRD26, ANKRD28, ANKS1A, ANO6, AP2B1, ARFGEF1,
ARG2, ARHGAP6, ARHGEF12, ARHGEF2, ARHGEF3, ARID1A, ARID2, ARID3A, ARID4A, ARIH1, ARL5A, ASCC1, ASCC3, ATAD2, ATG13, ATG7, ATM, ATP11C, ATP1A4, ATP1B3, BAZ1A, BAZ2A, BAZ2B, BCAP29, BCL2L12,
BCLAF1, BCR, BDP1, BHLHE40, BICD1, BICRAL, BMAL2, BRIP1, BRWD3, BTNL9, BTRC, CACUL1, CALR, CAMTA1, CAPZB, CARS1, CASP2, CCDC138, CCDC91, CCNT1, CCNT2, CCT2, CCT5, CDC14A, CDC25C,
CDCP1, CDH12, CDK5RAP2, CDT1, CENPK, CENPP, CEP135, CEP192, CEP350, CEP57, CEP85, CEP95, CFDP1, CFH, CLASP1, CLASP2, CLIC1, CLIC4, CLNS1A, CLYBL, CNST, CNTN5, COG4, COG5, CORO1C,
CPEB3, CPPED1, CPQ, CPSF1, CPSF4, CSNK1G3, CSNK2A2, CTCFL, CTDSPL2, CUX1, DCAF7, DCTD, DDX6, DENND4C, DENR, DESI2, DGKD, DIAPH3, DLGAP3, DNAAF5, DNAJC1, DNAJC5, DOCK7, DSTYK, DYM,
E2F3, ELAVL1, ELF2, ELOVL5, ELP2, ELP4, ENO1, EP400, EPC2, ERBIN, EVI5, EXOC2, EXOC6, EZR, FAM174B, FAM178B, FAM184A, FAM193A, FANCL, FASN, FBXW7, FCHSD2, FER, FHIT, FKBP14,
FLOT1, FNBP1, FOXO3, FRS2, FUBP3, G3BP2, GABRG3, GATD1, GDNF, GFOD1, GFPT1, GIGYF2, GLG1, GNB1, GNL3, GPATCH8, GPBP1, GPBP1L1, GRB10, GSE1, GSTP1, GTF2IRD1, HADHA, HADHB, HAUS2,
HBE1, HBS1L, HDAC4, HECTD1, HIBADH, HIRA, HNRNPM, HNRNPUL1, HPS5, HS2ST1, HSD17B11, HSP90AA1, HSP90AB1, HSPA5, HUWE1, IGF2BP2, IL6ST, ILF3, ILRUN, IMMP2L, INPP4A, INPP5B, INVS, IPO7, IPO9,
ITPRID2, JARID2, KCP, KDM5C, KDM6A, KIAA1328, KIF13A, KIF15, KIF2A, KIFBP, KLF6, KLHL12, KLHL21, KLHL22, KSR1, LARS1, LCP2, LMAN1, LMBRD2, LMNA, LPIN2, LRCH3, LTAP1, LYPLA1, MAP1B,
MAP2K1, MAP4K3, MARCHF6, MARCHF7, MARK2, MBNL1, MCM3, MDC1, MED15, MEGF9, MICAL3, MINDY3, MKLN1, MMAB, MMS22L, MNAT1, MOB1B, MOB3B, MON2, MSL2, MTF2, MTMR1, MYO19, MYO3B, NAA25,
NADK, NAMPT, NANS, NBAS, NBPF12, NCAM2, NCAPG, NEDD4, NFE2L2, NFIA, NKTR, NOL8, NR2C2, NRXN3, NSD3, NSF, NUCB2, NUDT3, NUMB, NUP107, NUP153, NUP98, NUSAP1, NUTF2, OAZ1,
OLA1, OSBPL9, PALS1, PAN3, PARP1, PBRM1, PCBP2, PCDH9, PCGF6, PCYT1A, PDE7A, PDE8A, PDIA3, PDS5A, PEAK1, PHF21A, PHF3, PHTF2, PI4KA, PIAS1, PIGL, PIGU, PIK3C2A, PIK3CB, PIP4K2A,
PKM, PKN1, PLCL1, PLD3, PLEKHA5, PLOD3, PMS2, PNISR, PNPLA8, POLA1, POLG2, POLK, POLR1A, POLR1B, PPHLN1, PPIL3, PPP2R2D, PPP2R5C, PPP6R3, PRIM2, PRKAR2B, PRPF38B, PRPF4, PRR12, PRRC2C,
PSMB5, PSMD2, PSMF1, PTPN1, PTPRA, PTPRC, PUS7, QTMAN, RAB10, RAB18, RAB27A, RAB3GAP1, RAB6A, RAD17, RAD51B, RAP1A, RAPGEF1, RARS2, RBM10, RBM15, RBM33, RCOR1, REXO1, RHAG, RHOBTB3,
RHPN2, RIOK3, RLF, RNF138, RNF19A, RNF24, RNF38, RNF4, ROBO2, RPL13A, RPL14, RPL28, RPRD1A, RPS19, RPS3A, RPS6KA3, RPTOR, RRP36, RSF1, RSRP1, RTN3, RTN4, SACK1H, SATB2, SBF2,
SCAF1, SCAF8, SCAI, SCFD1, SCMH1, SCN9A, SDCCAG8, SEC23A, SEC31A, SECISBP2L, SESN2, SET, SETD2, SFPQ, SIK3, SIPA1L1, SLC38A1, SLC39A11, SLC6A8, SLMAP, SLX4IP, SMARCA2, SMC4, SMC6, SMCHD1,
SMG1, SMG5, SMIM44, SMYD4, SND1, SNX9, SON, SORCS1, SORT1, SP3, SPIRE1, SPOP, SPRED2, SPTB, SRBD1, SRGAP2, SRPK1, SRRM1, ST6GAL1, STAT5B, STAU1, STIL, STRN3, STXBP5, SUCLG2,
SUMF1, SUSD1, SYNGAP1, TAF15, TANK, TCF12, TCF20, TCF7L2, TESK2, TET1, TFB1M, TFDP2, TGFB1, THEM4, THRAP3, THUMPD1, TMEM63A, TMOD3, TNFAIP8, TNFRSF10B, TNRC6A, TPP2, TRA2A, TRAPPC11, TRPS1,
TSEN2, TSLIG1, TTC17, TTF2, TXN2, TXNRD1, TYW1B, UBXN7, UGGT2, UPF2, USP3, USP33, VAPB, VIM, VPS13A, VPS13C, VPS35, VWA8, WAC, WDPCP, WDR11, WDR13, WDR43, WDR70, WDR89,
WNK1, WWOX, WWP1, XPO4, YARS1, YWHAG, YWHAQ, ZFAND1, ZFAND3, ZFAND6, ZFYVE28, ZMIZ1, ZMYM4, ZNF195, ZNF280B, ZNF430, ZNF431, ZNF557, ZNF611, ZNF638, ZNF652, ZNF706, ZNF787, ZRANB2

Down-regulated or lower (499):
HSPG2, NCBP1, CCT3, PPM1H, PPM1G, CCDC12, HELZ, UBE3C, DST, RPS6, RTF1, MRPL40, LARGE1, PXDN, PKN2, ZNF106, ATP13A3, AKAP8, CNOT1, DNAH8, DOCK8, CHD9, UBR1, RPRD1B, SLC25A3,
DLG5, SRRM2, DYRK1A, TIMP1, U2SURP, RHBDD1, TOM1L1, GNAQ, FBXL2, FOXK1, TRIM44, FAF2, KIF14, FDPS, AAGAB, LARP4B, MORC2, FAM222B, KIAA0319L, NMRAL1, CWC22, FBXO17, CELF1, ORAI2, REEP3,
CBFA2T3, NCOA3, GAPVD1, GPCPD1, CHD7, MSH2, PTPRS, ACSL4, SLC27A5, ATP6V0E1, RSL1D1, ARHGAP21, GSR, VDAC2, DNPEP, OTULIN, PLEKHM2, MAPK1, KIF21A, ARHGAP35, UQCRC2, TMEM131, SCAF4, UBA52, NCOR1,
VCL, EIF4G1, RPL15, MAPKAP1, HOOK3, SREBF2, NUP160, SYAP1, UNC13D, GTF3C2, EIF1, CALU, NDUFA1, CAPRIN1, TOMM70, INSIG1, RIPOR3, LARP1, DIAPH1, ZNF496, CPEB1, SNRNP70, GUSB, TBX18, PLCD1,
MFN2, MARCHF3, TPGS2, TYW1, ZSWIM8, CDC5L, AOPEP, KRT8, TPM3, SUB1, PTBP2, ZNF121, ATF5, ABL2, RB1CC1, MICAL2, WWC2, ZC3H7B, SSBP3, CNOT4, MYB, DMXL1, RELN, TAB2, KEL,
UBE2Z, PSMA1, LRP12, JPT1, MTCL2, TMEM164, MRPS18B, HERC2, UBE2D2, APRT, TRIP12, PDPK1, KLF3, RUNX1, DNAJA3, TRAK1, FAM20B, ARID1B, NR1H2, GTF3C4, STON2, ARL15, TCF25, ICA1, CD63,
PPP6R2, CXXC5, KIF2C, NIBAN1, SEPTIN9, SLC6A6, RPL29, NUP210, GK5, RPS5, AFF4, PABPC1, ACSS2, CDC45, DAPK1, FKBP5, RPL22, SPTBN1, ANO10, RPS15, ABHD18, ESF1, ACVR1, EZH2, RBM19,
ACSL3, UBE2E1, SLC35D4, TOP1, FUT8, BSG, SYMPK, FLNB, SNX14, ABCC3, PTPN12, HBA1, TMEM135, SAMSN1, KIF18B, CPED1, ZC3HAV1, FASTKD1, BMP2K, EVL, PRKCSH, CTPS2, TFF1, KPNB1, UQCC1,
VCF1, RPS28, CDK13, SH2B3, SMC1A, GTF2H1, PHYKPL, LYRM7, UBAP2, NPEPPS, CEP85L, SSRP1, ATP5MC2, DNAJC7, ATXN7L1, ANAPC11, SCARB1, FNDC3A, RPL23, COX8A, MYL6, DOCK2, SCLT1, TNFRSF10A, TNPO2,
VMP1, ENPP3, MAP3K3, REV3L, TMEM87A, SLTM, PTK2, PPP4R1, YWHAB, DNAJC9, PPP4R3B, DNAJC2, SREBF1, CUL5, SEPTIN6, ADD3, LIMD1, SPAG9, MLLT10, FAM120A, RHOA, LARP1B, USP15, WSB1, RNGTT,
RAD21, PRKCB, ANKRD11, UBE2E3, HSPB1, CAMKMT, HIP1, SMC3, FERMT3, CMTM4, VEPH1, MSN, DCTN4, CCM2, USP9X, DEAF1, EEF2K, TRAPPC8, EIF4G2, DCUN1D4, MAN1A1, NDUFAF6, FANCI, NEB, PRKCA,
EPB41L2, KMT2C, NUP214, DPY19L3, MIER1, MAGT1, RORA, CLTC, ADAMTS3, LTN1, FBXO9, DRC8, ZNF207, MZT2A, PGPEP1, NAA15, AUH, FBXO11, PSME3IP1, NAF1, TGFBR3, KPNA6, UBP1, AMOTL1, RPS11,
UBE2K, HERC4, MMP12, TUBD1, FGF13, ITGB5, MRPL20, KATNBL1, SLC25A13, MAST4, KLHL23, UNK, ICE1, RBM6, SYNRG, PKP4, OCIAD1, ATP2A3, MTFR1, SLC1A5, PPIG, CASS4, TANC2, FOXRED2, ESRRB,
MYO1E, UAP1, ARHGAP1, CAMK2G, LRP10, AIG1, TOMM6, TIMM17A, ENOSF1, ACAP2, TAOK3, LRIG1, VPS13B, ANK1, GAPDH, FLVCR1, YES1, FDFT1, COP1, BLVRA, TIAL1, RPL39, LOC112694756, PPP1R21, RSBN1L,
SUMF2, SEPTIN11, IARS2, RPL36, HEATR5B, RHEB, KDM5A, CDC123, GNL1, UBN2, COASY, LASP1, ALG13, TSC2, PDZD8, PARD3, UBE2O, HNRNPD, PHF6, DMD, NPL, RNF130, RPL19, SCAP, CNN2,
SENP5, GATAD2B, ZDHHC9, INTS8, PIP5K1B, RPS29, TNFRSF1B, RBM5, B2M, ADGRE5, AKAP9, MTMR14, MUSK, ARHGAP18, TMEM161B, RMDN1, PPIB, PRDX1, RHCE, NOL4L, NR3C1, MED4, CELF2, PTPRJ, TXNIP,
UVRAG, RCL1, TULP4, SH3D19, RACK1, FGGY, MVD, NMD3, FAF1, CKAP5, PHF19, MSANTD2, VARS1, KRT18, TAC4, OSTC, ACTN1, ZNF445, RYBP, ANP32B, NDUFV1, FBXL13, NGLY1, SMARCA4, TMSB10,
SIK2, RPL11, RPS17, RPS16, RC3H1, AKIRIN2, RREB1, WTAP, MAML2, DCP2, ZBTB38, BTBD9, NCOA2, SLC33A1, IQGAP2, NASP, KIDINS220, RBFOX2, SEC13, HECTD4, MED12, POT1, CD81, NALF1, PTCD3,
ATP5F1E, ECD, UNKL, P2RX1, HDAC8, SLC35F5, TMX2, GDA, FGD6, MCAM, ATXN2, HOMER1, GON4L, TPR, MYO6, DCAF10, BRAF, LMAN2L, SLC2A3, SLC25A16, RPS18, FANCA, TGOLN2, COA1, ZCCHC7,
TBCD, DNM1L, TLK1, MTDH, CERS6, GYS1, NCR3LG1, SLC3A2, CNKSR3, EXOC3, FTO, TRPC4AP, CDC27, ASPM, CHST11, RO60, FLNA, LNPK, HSP90B1, PAICS, CTBP2, LSG1, FBXL5, PSME4

Gene list: K562 SRT1720 HCL 1ΜM 24H
